# Menadione_LS 180

Organism: Homo sapiens
Source: Harmonizome dataset Tahoe Therapeutics Tahoe 100M Perturbation Atlas
Set type: drug perturbation
Association: gene-drug perturbation associations by differential expression of gene following drug perturbation
Measurement: gene expression by RNA-seq

Menadione perturbation in LS 180 cell line (Tahoe Therapeutics)

Increased expression (100):
- HSPA5 (heat shock protein family A (Hsp70) member 5)
- TIPARP (TCDD inducible poly(ADP-ribose) polymerase)
- LMO7 (LIM domain 7)
- EREG (epiregulin)
- LPP (LIM domain containing preferred translocation partner in lipoma)
- ZFAND3 (zinc finger AN1-type containing 3)
- ANKRD11 (ankyrin repeat domain 11)
- RBM39 (RNA binding motif protein 39)
- VCL (vinculin)
- RNF145 (ring finger protein 145)
- WAC (WW domain containing adaptor with coiled-coil)
- EXT1 (exostosin glycosyltransferase 1)
- CTNNA1 (catenin alpha 1)
- HNRNPA2B1 (heterogeneous nuclear ribonucleoprotein A2/B1)
- MED13L (mediator complex subunit 13L)
- MDM2 (MDM2 proto-oncogene)
- SLC7A11 (solute carrier family 7 member 11)
- TXNRD1 (thioredoxin reductase 1)
- PUM2 (pumilio RNA binding family member 2)
- PSMD14 (proteasome 26S subunit, non-ATPase 14)
- CTNNB1 (catenin beta 1)
- KRT8 (keratin 8)
- NCKAP1 (NCK associated protein 1)
- RAB1A (RAB1A, member RAS oncogene family)
- YWHAE (tyrosine 3-monooxygenase/tryptophan 5-monooxygenase activation protein epsilon)
- KLF5 (KLF transcription factor 5)
- NAMPT (nicotinamide phosphoribosyltransferase)
- EIF4A2 (eukaryotic translation initiation factor 4A2)
- WDR43 (WD repeat domain 43)
- HNRNPH1 (heterogeneous nuclear ribonucleoprotein H1)
- SLC25A36 (solute carrier family 25 member 36)
- CYP1B1 (cytochrome P450 family 1 subfamily B member 1)
- DYRK1A (dual specificity tyrosine phosphorylation regulated kinase 1A)
- CYP1A1 (cytochrome P450 family 1 subfamily A member 1)
- TMSB4X (thymosin beta 4 X-linked)
- OSBPL10 (oxysterol binding protein like 10)
- MYO5B (myosin VB)
- TANC1 (tetratricopeptide repeat, ankyrin repeat and coiled-coil containing 1)
- TFG (trafficking from ER to golgi regulator)
- MYH9 (myosin heavy chain 9)
- CTNND1 (catenin delta 1)
- NEK7 (NIMA related kinase 7)
- EPS8 (EGFR pathway substrate 8, signaling adaptor)
- FUBP1 (far upstream element binding protein 1)
- PUM1 (pumilio RNA binding family member 1)
- ASPH (aspartate beta-hydroxylase)
- SMG7 (SMG7 nonsense mediated mRNA decay factor)
- HSPA8 (heat shock protein family A (Hsp70) member 8)
- BZW1 (basic leucine zipper and W2 domains 1)
- RPS24 (ribosomal protein S24)
- TRA2A (transformer 2 alpha homolog)
- MYOF (myoferlin)
- DHX9 (DExH-box helicase 9)
- UBE2D3 (ubiquitin conjugating enzyme E2 D3)
- GARS1 (glycyl-tRNA synthetase 1)
- IARS1 (isoleucyl-tRNA synthetase 1)
- PPP2CA (protein phosphatase 2 catalytic subunit alpha)
- MORF4L1 (mortality factor 4 like 1)
- YME1L1 (YME1 like 1 ATPase)
- SLMAP (sarcolemma associated protein)
- PDS5B (PDS5 cohesin associated factor B)
- HIF1A (hypoxia inducible factor 1 subunit alpha)
- EIF1 (eukaryotic translation initiation factor 1)
- CCNL1 (cyclin L1)
- CDH17 (cadherin 17)
- HNRNPU (heterogeneous nuclear ribonucleoprotein U)
- RAD21 (RAD21 cohesin complex component)
- RAB3GAP1 (RAB3 GTPase activating protein catalytic subunit 1)
- LCORL (ligand dependent nuclear receptor corepressor like)
- PNISR (PNN interacting serine and arginine rich protein)
- ITGB1 (integrin subunit beta 1)
- DSPP (dentin sialophosphoprotein)
- PPP3R1 (protein phosphatase 3 regulatory subunit B, alpha)
- GRB10 (growth factor receptor bound protein 10)
- SARNP (SAP domain containing ribonucleoprotein)
- MARCHF6 (membrane associated ring-CH-type finger 6)
- NFE2L2 (NFE2 like bZIP transcription factor 2)
- RHEB (Ras homolog, mTORC1 binding)
- TES (testin LIM domain protein)
- KDM6A (lysine demethylase 6A)
- MPRIP (myosin phosphatase Rho interacting protein)
- KMT2C (lysine methyltransferase 2C)
- EIF3A (eukaryotic translation initiation factor 3 subunit A)
- OSBPL9 (oxysterol binding protein like 9)
- APP (amyloid beta precursor protein)
- TMEM45B (transmembrane protein 45B)
- SENP6 (SUMO specific peptidase 6)
- COG5 (component of oligomeric golgi complex 5)
- DHX15 (DEAH-box helicase 15)
- PSME4 (proteasome activator subunit 4)
- TNKS (tankyrase)
- NPM1 (nucleophosmin 1)
- ANKRD17 (ankyrin repeat domain 17)
- TM9SF3 (transmembrane 9 superfamily member 3)
- TOP2B (DNA topoisomerase II beta)
- EWSR1 (EWS RNA binding protein 1)
- AFDN (afadin, adherens junction formation factor)
- KDM3A (lysine demethylase 3A)
- PRAG1 (PEAK1 related, kinase-activating pseudokinase 1)
- GSK3B (glycogen synthase kinase 3 beta)

Decreased expression (100):
PTMA, NDRG1, GAPDH, MUC6, SLC12A2, ATP1B1, HSP90B1, FAM13A, NPSR1, ESYT2, P4HA1, TMSB10, PHLDA1, GBE1, RPS6, PABPC1, TNS4, ANXA2, RBPJ, CEMIP, GMDS, TXNIP, MUC5AC, P4HB, HSP90AA1,
SLC2A1, FAT1, PRELID2, ANTXR2, S100A6, HMGA1, ERO1A, LDHA, ITPR2, HILPDA, CALB1, ERC2, PGK1, CCNY, FOS, SERPINB1, PTPRR, HSPD1, GPHN, LOC102724023, MLEC, LOC112694756, ENO1, VEGFA, WDR45B,
MYO1E, ITGB4, FERMT1, ETS2, PDIA3, TRIM2, TPI1, AKAP9, AUTS2, CLDN7, MUC17, RNF43, PITPNC1, MACF1, BACE2, ANXA1, LRCH1, ITGA6, RPLP1, RPL35A, BNIP3L, MAML2, TBC1D22A, PTEN, INSIG2,
NAALADL2, PFN1, RPL37A, CADPS, S100A9, EZR, UBA6, TPT1, PCK1, ATP2B1, BTG1, SCD, HSP90AB1, RPS19, PTPRK, GRIN2B, RPL5, PERP, RPS8, ANKRD12, TFF3, CD55, CALR, RPS6KA5, EXOC1
